Set: LJP005 A375 24H-pelitinib-10
Species: Homo sapiens
Database: Enrichr library LINCS L1000 Chem Pert
Set type: genes differentially expressed after treatment with a drug or compound
Resource: https://clue.io/

Up-regulated or higher (82):
- ABHD4 (abhydrolase domain containing 4, N-acyl phospholipase B)
- ADIRF (adipogenesis regulatory factor)
- ADM (adrenomedullin)
- AKAP8L (A-kinase anchoring protein 8 like)
- ASS1 (argininosuccinate synthase 1)
- ATF3 (activating transcription factor 3)
- ATF4 (activating transcription factor 4)
- BHLHE40 (basic helix-loop-helix family member e40)
- BLVRB (biliverdin reductase B)
- BTG2 (BTG anti-proliferation factor 2)
- BTG3 (BTG anti-proliferation factor 3)
- CDKN1A (cyclin dependent kinase inhibitor 1A)
- CEBPG (CCAAT enhancer binding protein gamma)
- CHAC1 (ChaC glutathione specific gamma-glutamylcyclotransferase 1)
- CLU (clusterin)
- CRABP2 (cellular retinoic acid binding protein 2)
- CRYAB (crystallin alpha B)
- CTH (cystathionine gamma-lyase)
- DDB2 (damage specific DNA binding protein 2)
- DDIT3 (DNA damage inducible transcript 3)
- DNAJB1 (DnaJ heat shock protein family (Hsp40) member B1)
- DNAJB2 (DnaJ heat shock protein family (Hsp40) member B2)
- DUSP1 (dual specificity phosphatase 1)
- DUSP5 (dual specificity phosphatase 5)
- DYRK3 (dual specificity tyrosine phosphorylation regulated kinase 3)
- EGR1 (early growth response 1)
- EPHX1 (epoxide hydrolase 1)
- FAS (Fas cell surface death receptor)
- FOLR1 (folate receptor alpha)
- FOS (Fos proto-oncogene, AP-1 transcription factor subunit)
- FOSB (FosB proto-oncogene, AP-1 transcription factor subunit)
- GADD45A (growth arrest and DNA damage inducible alpha)
- GADD45B (growth arrest and DNA damage inducible beta)
- GAS6 (growth arrest specific 6)
- GATA2 (GATA binding protein 2)
- GEM (GTP binding protein overexpressed in skeletal muscle)
- H1-2 (H1.2 linker histone, cluster member)
- H2BC12 (H2B clustered histone 12)
- H2BC12L (H2B clustered histone 12 like)
- H2BC5 (H2B clustered histone 5)
- H2BC9 (H2B clustered histone 9)
- HCAR3 (hydroxycarboxylic acid receptor 3)
- HERC5 (HECT and RLD domain containing E3 ubiquitin protein ligase 5)
- HERC6 (HECT and RLD domain containing E3 ubiquitin protein ligase family member 6)
- HILPDA (hypoxia inducible lipid droplet associated)
- HMGCS1 (3-hydroxy-3-methylglutaryl-CoA synthase 1)
- HMOX1 (heme oxygenase 1)
- HSPA4L (heat shock protein family A (Hsp70) member 4 like)
- HSPA6 (heat shock protein family A (Hsp70) member 6)
- IER5 (immediate early response 5)
- IFI30 (IFI30 lysosomal thiol reductase)
- IFI44L (interferon induced protein 44 like)
- IFIT1 (interferon induced protein with tetratricopeptide repeats 1)
- IL1RN (interleukin 1 receptor antagonist)
- INSIG1 (insulin induced gene 1)
- ISG15 (ISG15 ubiquitin like modifier)
- JUNB (JunB proto-oncogene, AP-1 transcription factor subunit)
- KLF4 (KLF transcription factor 4)
- KLHL9 (kelch like family member 9)
- KRT17 (keratin 17)
- LAMP3 (lysosome associated membrane protein 3)
- LCP1 (lymphocyte cytosolic protein 1)
- LHX2 (LIM homeobox 2)
- MX1 (MX dynamin like GTPase 1)
- NFIL3 (nuclear factor, interleukin 3 regulated)
- NR4A3 (nuclear receptor subfamily 4 group A member 3)
- NUPR1 (nuclear protein 1, transcriptional regulator)
- PAX6 (paired box 6)
- PIR (pirin)
- PPP1R15A (protein phosphatase 1 regulatory subunit 15A)
- RELB (RELB proto-oncogene, NF-kB subunit)
- RND3 (Rho family GTPase 3)
- RSAD2 (radical S-adenosyl methionine domain containing 2)
- SCGB2A2 (secretoglobin family 2A member 2)
- SLC2A3 (solute carrier family 2 member 3)
- SNX11 (sorting nexin 11)
- SPP1 (secreted phosphoprotein 1)
- STC2 (stanniocalcin 2)
- TMSB15A (thymosin beta 15A)
- TSC22D3 (TSC22 domain family member 3)
- ZFP36 (ZFP36 zinc finger CCCH-type)
- ZNF331 (zinc finger protein 331)

Down-regulated or lower (79):
ACP6, ADAM10, ALDH1A3, AMIGO2, APOD, B3GNT1, CCNE2, CD24, CEMIP2, CIRBP, COL4A1, COL4A2, COL6A3, CSGALNACT1, CYTL1, DNMT1, DUSP4, DUSP6, EPHA3, EPS8, ERBB3, ETV1, EXOSC4, FGF13, FKBP1A,
G3BP1, GZMK, IER3, IFI16, IGF1R, IGFBP7, ITGA6, KCTD12, KRT18, LCN2, LGALS3BP, LRIG1, MARCKSL1, MGP, NES, NR2F2, NRIP1, NRP1, PLAT, PLN, PPP2R3C, PPP3CA, PRSS23, PTCH1, PXDN,
RGS5, RRP1B, S100A7, SDC2, SERPINA3, SERPINE2, SFRP1, SLC1A1, SMAD3, SORL1, SOX11, SPARC, SPTBN1, SPTSSA, SRPX, SVIL, TBC1D4, TFAP2B, TGFBR2, TIAM1, TIMP3, TLR4, TNC, TNS3, TRIB2,
VCAN, WWTR1, ZCCHC24, ZMIZ1
